Organism: Homo sapiens
Source: Harmonizome dataset CM4AI KOLF21J CRISPRi Gene Perturbation Atlas
Set type: gene perturbation
Association: gene-gene perturbation associations by differential expression of gene A following perturbation of gene B
Measurement: gene expression by RNA-seq

Increased expression (194):
FXYD3, HAUS6, ARHGEF15, SLC22A8, CSAG1, MYOM3, NPIPB8, NUGGC, MFAP5, ASB10, PGLYRP2, GSC, CLDN22, KCNJ9, OR2J3, GJB3, CCR8, CYP4F12, ARSI, GNAT3, CCDC83, KRTAP5-5, PNLDC1, OR2B11, GYS2,
HMX1, TCERG1L, APOBEC3H, TBX10, IL2RA, HBZ, S100A1, GATA5, CD68, LCN10, USP50, ADTRP, OR10A4, AFM, NKX2-6, MAP1LC3C, PANX3, ITK, HPR, CLIP4, AXDND1, CBLN3, TMEM236, TMCO2, TCF23,
OR11A1, ACER1, TFEC, SLC45A2, PIWIL1, PCDHA8, SLFN14, ACTL10, MYBPC3, EXOC3L1, PDLIM4, DNASE1L2, OR52H1, USP26, SLC6A3, HTR6, SLC6A18, RNF17, CCDC116, TSSK6, TBX22, ISM2, LOC390937, EXOC3L4, KCNT1,
SMPD1, CTXN3, HLA-DQA1, TBX1, PRPH, TRIM74, PCDH19, VWA3B, ALOXE3, IFNL4, MDFIC2, HUS1B, CD53, SPATA4, H3-7, PKDREJ, WFDC6, OCM, GFRAL, DMRT1, NPY2R, SFTA2, TEKTL1, MEPE, HPGDS,
CIMIP4, GPR149, EPCIP, ORM2, TEX50, SH2D1B, LYPD8, PGR, SOSTDC1, SLC6A20, CTSF, BPIFB1, RNASE13, H3C14, CHAT, LAMP3, CD8B, SELP, PTCRA, SLC51B, A1CF, IFNK, ADRA1B, BPIFC, BEND2,
GREM1, CYP21A2, GPRC5A, NLRP9, IRX5, LRRC74B, LRRC74A, MMP1, FLACC1, KRT222, CRYBB2, PIH1D2, POF1B, CST7, TP53AIP1, TMEM271, KCNC2, HTD2, PRSS55, C9orf50, ACKR1, POU3F2, SP100, FUT9, MNX1,
ZEB1, KCND3, NTS, ZNF233, C1QL3, AGA-DT, FAIM2, PNPLA1, FOXL2NB, LYSMD3, NUP62, CFAP77, ZNF45, NECTIN4, TRIM37, IRGM, CPLX1, SLX4, NBDY, CCNT2, LOC107986837, RNF141, C5orf24, SBK1, UNC13D,
HLA-DMB, CSMD3, TAL2, MAP10, MPZL1, ZIC1, SCAND3, CAP2, GTF3C1, NAA20, UQCC6, BCS1L, SIKE1, PIK3R2, FAM13A, CAND2, MCRIP1, TACSTD2, SLX9

Decreased expression (92):
- MATCAP2 (microtubule associated tyrosine carboxypeptidase 2)
- HCST (hematopoietic cell signal transducer)
- RGPD3 (RANBP2 like and GRIP domain containing 3)
- C1R (complement C1r)
- OR2AG1 (olfactory receptor family 2 subfamily AG member 1)
- FAM216B (family with sequence similarity 216 member B)
- CDK12 (cyclin dependent kinase 12)
- RSPH1 (radial spoke head component 1)
- CFAP57 (cilia and flagella associated protein 57)
- R3HDML (R3H domain containing like)
- GLB1L (galactosidase beta 1 like)
- OPN1SW (opsin 1, short wave sensitive)
- PADI3 (peptidyl arginine deiminase 3)
- ALLC (allantoicase)
- KCNRG (potassium channel regulator)
- CD300A (CD300a molecule)
- AFDN (afadin, adherens junction formation factor)
- VN1R1 (vomeronasal 1 receptor 1)
- FOXC1 (forkhead box C1)
- ZAR1L (zygote arrest 1 like)
- TAS1R1 (taste 1 receptor member 1)
- CLDN23 (claudin 23)
- TLR2 (toll like receptor 2)
- CFAP99 (cilia and flagella associated protein 99)
- PCDHA3 (protocadherin alpha 3)
- FPR2 (formyl peptide receptor 2)
- ADAM32 (ADAM metallopeptidase domain 32)
- NXPH3 (neurexophilin 3)
- BTLA (B and T lymphocyte associated)
- LAMP5 (lysosome associated membrane protein 5)
- SPMAP2L (sperm microtubule associated protein 2 like)
- DHRS11 (dehydrogenase/reductase 11)
- LDLRAD2 (low density lipoprotein receptor class A domain containing 2)
- NIM1K (NIM1 serine/threonine protein kinase)
- NFYC (nuclear transcription factor Y subunit gamma)
- SCNN1B (sodium channel epithelial 1 subunit beta)
- CDHR2 (cadherin related family member 2)
- TTC16 (tetratricopeptide repeat domain 16)
- ERICH6B (glutamate rich 6B)
- ZMYND10 (zinc finger MYND-type containing 10)
- ITLN2 (intelectin 2)
- TBCC (tubulin folding cofactor C)
- ITGAL (integrin subunit alpha L)
- LPL (lipoprotein lipase)
- ZFP3 (ZFP3 zinc finger protein)
- KCNAB3 (potassium voltage-gated channel subfamily A regulatory beta subunit 3)
- ASB2 (ankyrin repeat and SOCS box containing 2)
- PIERCE2 (piercer of microtubule wall 2)
- TOR1A (torsin family 1 member A)
- FAM168A (family with sequence similarity 168 member A)
- ZC3H7B (zinc finger CCCH-type containing 7B)
- TULP2 (TUB like protein 2)
- SCN7A (sodium voltage-gated channel alpha subunit 7)
- PTGR1 (prostaglandin reductase 1)
- RAPGEF3 (Rap guanine nucleotide exchange factor 3)
- TMEM185A (transmembrane protein 185A)
- PSTPIP2 (proline-serine-threonine phosphatase interacting protein 2)
- STAT6 (signal transducer and activator of transcription 6)
- ATP1B3 (ATPase Na+/K+ transporting subunit beta 3)
- B3GNT7 (UDP-GlcNAc:betaGal beta-1,3-N-acetylglucosaminyltransferase 7)
- MCTS1 (MCTS1 re-initiation and release factor)
- TBL3 (transducin beta like 3)
- AKTIP (AKT interacting protein)
- TPP2 (tripeptidyl peptidase 2)
- ADGRG3 (adhesion G protein-coupled receptor G3)
- ZFP28 (ZFP28 zinc finger protein)
- SYNPO (synaptopodin)
- CFAP20DC (CFAP20 domain containing)
- AP4B1 (adaptor related protein complex 4 subunit beta 1)
- NTMT2 (N-terminal Xaa-Pro-Lys N-methyltransferase 2)
- PRR19 (proline rich 19)
- DST (dystonin)
- MORC2 (MORC family CW-type zinc finger 2)
- NLRC4 (NLR family CARD domain containing 4)
- HSPB2 (heat shock protein family B (small) member 2)
- C11orf96 (chromosome 11 open reading frame 96)
- CCDC191 (coiled-coil domain containing 191)
- RBM4B (RNA binding motif protein 4B)
- CHML (CHM like Rab escort protein)
- TSPAN12 (tetraspanin 12)
- PALM2AKAP2 (PALM2 and AKAP2 fusion)
- RANGRF (RAN guanine nucleotide release factor)
- RFTN1 (raftlin, lipid raft linker 1)
- CDK2AP1 (cyclin dependent kinase 2 associated protein 1)
- MTA1 (metastasis associated 1)
- OR2A42 (olfactory receptor family 2 subfamily A member 42)
- ADAMTS12 (ADAM metallopeptidase with thrombospondin type 1 motif 12)
- CYP2B6 (cytochrome P450 family 2 subfamily B member 6)
- WWC1 (WW and C2 domain containing 1)
- PLXDC1 (plexin domain containing 1)
- SLC39A11 (solute carrier family 39 member 11)
- SSR2 (signal sequence receptor subunit 2)

Gene list: CEP78
centrosomal protein 78kDa.  (NCBI Entrez Gene Database, 84131)
